Gene set: LJP005 HCC515 24H-HG-5-113-01-10
Species: Homo sapiens
Database: Enrichr library LINCS L1000 Chem Pert
Set type: genes differentially expressed after treatment with a drug or compound
Resource: https://clue.io/

Up-regulated or higher (177):
ACKR3 ADIRF ADM ADO AGT AKAP8 ALB ANGPTL2 ANKRD10 APPBP2 ARMCX1 ARMCX6 ARPP19 ATF2 ATMIN ATP6V1D BCL6 BEX1 BEX4 BHLHE41 BMP2 CA2 CCL5 CCN3 CDC42
CELF2 CFDP1 CLEC2B CLGN CPE CRABP1 CRK CRYBG3 CST3 CTSB CXCL13 CXCL9 DEFB1 DNAJC6 EGR1 EIF2AK3 EIF2S3 ENPP2 EPM2AIP1 ESR1 F13A1 FAM8A1 FASTKD5 FEM1B FEM1C
FGF9 FGL2 FOLR1 FOXO1 GAB2 GABPB1 GFPT1 GLUL GOLGA8H GPNMB GUSBP3 H1-2 H2AC6 H2BC21 H2BC5 H2BC7 H2BC8 H2BC9 H3C10 H4C8 HERPUD1 HHEX HMOX1 HNRNPH2 HSPA12A
IDS IGKC JAM2 JMJD1C KDM6A KLHL24 LAMP1 LAMP2 LGALS3 MAB21L1 MAFB MAGT1 MAN1A1 MAP1B MAP1LC3B MAPK6 MED17 MEF2C MEIS1 MICB MME MPPED2 MXI1 N4BP2L2 NAP1L2
NCAM1 NEU1 NKG7 NRN1 NUP58 NUPR1 OLFML2A PCBP2 PCGF2 PDE1A PDE2A PDZD2 PEG3 PELI2 PER2 PLIN2 PNMA1 PROS1 PTBP2 PTGER3 PTHLH QPRT RAB7A RAP2C RCAN2
RLF RNF144A RNMT RPL31 RRAGA RSBN1 RSL1D1 RSRP1 RTN1 RYBP SAMD4A SCD SCG5 SCPEP1 SDC2 SEC24A SERPINI1 SIRT1 SLC30A1 SLC39A6 SLC5A3 SLC6A8 SMAD7 SMNDC1 SNCA
SPRY2 STC2 TCF4 TENT5A TKT TPP1 TSPAN7 TWIST1 UBE2C UBL3 UBQLN2 UFM1 VDAC1 WDR47 WT1 YTHDF3 ZBTB18 ZCCHC2 ZNF14 ZNF195 ZNF264 ZNF274 ZNF430 ZNF432 ZNF451
ZNF468 ZNF91

Down-regulated or lower (144):
BZW2, DEFA5, TRIM14, CDC25A, IARS1, MYC, PCNA, PRC1, CSRP1, JPT2, APOBEC3B, ANXA1, CHEK2, COL3A1, DYNLT1, DTL, IL1R1, IFI16, IARS2, SLC16A4, SMC2, TFDP1, PBK, TM4SF1, LRBA,
CCT7, MAD2L1, ALCAM, CDK1, HMGB2, AQP3, SMAGP, KRT19, GPRC5A, TYMS, DCN, CENPA, PDE4B, HMMR, MGP, KIF15, KIF20A, MORC4, COQ2, RALB, ENO1, PSIP1, TOP2A, NEK2, CDC6,
FCGBP, STAMBP, FHL2, ITGA6, TSPAN8, DLGAP5, ALDH1A1, SCRG1, AURKA, CCL2, CAVIN1, CYP1B1, VRK1, FGFR3, SKIC8, LDHB, KRT7, ELF3, SPA17, CCNA2, MAL, CCN2, FANCI, RRM2, BIRC5,
TUBB4B, CENPU, GTF2A2, FXYD5, SOSTDC1, CDC20, NNMT, GALNT10, TPM1, H2AZ2, AEBP1, FLRT3, SIK1, TNC, LXN, NEIL3, MAGEA3, NDC80, TACSTD2, RCAN1, STK10, TGFBI, P3H2, TPD52L1, MCM6,
BICC1, GALE, FAR2, MSMB, CMAHP, KRT15, MSH2, BUB1, AKAP7, MALL, CEP55, SPINT2, BGN, SRI, CDC25B, PSPH, LTF, TAGLN2, FEZ2, PSMG1, DLD, YKT6, CKS1B, NMI, ATP1B1,
KRT18, STOM, STAT1, PDXK, IGFBP4, COMT, DAPK1, ME2, ZWINT, NUP37, SRGN, HPGD, ALOX15B, NIT2, PAPSS2, CFAP298, CHI3L2, AGR2, RARRES1
